Cell-essential genes from a targeted transcription factor screen in DMS 114
Homo sapiens, BioGRID ORCS

this is not a genome-wide screen; the authors screened a targeted kinase domain library in AML versus non-AML cells

Cells: DMS 114 (Lung Cancer Cell Line)
Setup: Timecourse, 12 Doublings
Phenotype: cell proliferation
Library: Human Kinase Domain-Focused CRISPR Knockout Library (CRISPRn, knockout, Cas9)
Format: Pool, negative selection
Genes scored: 479
Analysis: Log2 Fold Change (L2FC)
Hit criterion: Score.1 (CRISPR Score (CS)) < -1.5
Study: Tarumoto Y (2018), PMID 29526696

Hits (43):
- AURKB (aurora kinase B): CRISPR Score (CS) -8.16
- FGFR1 (fibroblast growth factor receptor 1): CRISPR Score (CS) -7.47
- PKMYT1 (protein kinase, membrane associated tyrosine/threonine 1): CRISPR Score (CS) -5.97
- CDK4 (cyclin dependent kinase 4): CRISPR Score (CS) -5.96
- CDK7 (cyclin dependent kinase 7): CRISPR Score (CS) -5.22
- PLK1 (polo like kinase 1): CRISPR Score (CS) -4.9
- WEE1 (WEE1 G2 checkpoint kinase): CRISPR Score (CS) -4.63
- CHEK1 (checkpoint kinase 1): CRISPR Score (CS) -4.56
- TRRAP (transformation/transcription domain associated protein): CRISPR Score (CS) -4.35
- MTOR (mechanistic target of rapamycin kinase): CRISPR Score (CS) -4.1
- CDC7 (cell division cycle 7): CRISPR Score (CS) -3.83
- VRK1 (VRK serine/threonine kinase 1): CRISPR Score (CS) -3.68
- CDK1 (cyclin dependent kinase 1): CRISPR Score (CS) -3.66
- IKBKB (inhibitor of nuclear factor kappa B kinase subunit beta): CRISPR Score (CS) -3.57
- TTK (TTK protein kinase): CRISPR Score (CS) -3.53
- CDK9 (cyclin dependent kinase 9): CRISPR Score (CS) -3.4
- CDK2 (cyclin dependent kinase 2): CRISPR Score (CS) -3.25
- PRP4K (pre-mRNA processing factor kinase PRP4K): CRISPR Score (CS) -3.02
- ATR (ATR checkpoint kinase): CRISPR Score (CS) -2.79
- GRK2 (G protein-coupled receptor kinase 2): CRISPR Score (CS) -2.71
- CDK11B (cyclin dependent kinase 11B): CRISPR Score (CS) -2.57
- RIOK1 (RIO kinase 1): CRISPR Score (CS) -2.54
- TSSK2 (testis specific serine kinase 2): CRISPR Score (CS) -2.51
- HCK (HCK proto-oncogene, Src family tyrosine kinase): CRISPR Score (CS) -2.43
- NIM1K (NIM1 serine/threonine protein kinase): CRISPR Score (CS) -2.38
- AURKA (aurora kinase A): CRISPR Score (CS) -2.37
- PLK4 (polo like kinase 4): CRISPR Score (CS) -2.32
- CDK12 (cyclin dependent kinase 12): CRISPR Score (CS) -2.28
- STK11 (serine/threonine kinase 11): CRISPR Score (CS) -2.25
- ZAP70 (zeta chain of T cell receptor associated protein kinase 70): CRISPR Score (CS) -2.2
- AXL (AXL receptor tyrosine kinase): CRISPR Score (CS) -2.11
- HIPK1 (homeodomain interacting protein kinase 1): CRISPR Score (CS) -2.08
- PTK2 (protein tyrosine kinase 2): CRISPR Score (CS) -1.97
- PIK3R4 (phosphoinositide-3-kinase regulatory subunit 4): CRISPR Score (CS) -1.96
- MAP2K2 (mitogen-activated protein kinase kinase 2): CRISPR Score (CS) -1.95
- KSR1 (kinase suppressor of ras 1): CRISPR Score (CS) -1.87
- RET (ret proto-oncogene): CRISPR Score (CS) -1.84
- PRKDC (protein kinase, DNA-activated, catalytic subunit): CRISPR Score (CS) -1.81
- RSKR (ribosomal protein S6 kinase related): CRISPR Score (CS) -1.63
- ABL2 (ABL proto-oncogene 2, non-receptor tyrosine kinase): CRISPR Score (CS) -1.57
- RIOK2 (RIO kinase 2): CRISPR Score (CS) -1.53
- BMPR2 (bone morphogenetic protein receptor type 2): CRISPR Score (CS) -1.53
- SMG1 (SMG1 nonsense mediated mRNA decay associated PI3K related kinase): CRISPR Score (CS) -1.51
